NVP-BEZ235
Homo sapiens, Enrichr library LINCS L1000 Chem Pert Consensus Sigs

Set type: genes differentially expressed after treatment with a drug or compound
Resource: https://maayanlab.cloud/sigcom-lincs/#/Download

Up-regulated or higher (244):
HSD17B2, ABCG1, HDAC6, TGFB1I1, CAMK2N1, RPS25, RPL29, ITPR3, ATP5MC2, ITGB4, PROM1, CEP68, NPIPB3, RPL14, HNMT, ATP9A, MGAT4B, DUSP6, RGL2, POLD4, POSTN, MARCKSL1, IMPDH2, GOLGA8A, NPDC1,
CDKN1B, EEF2, RPS4Y1, ABCA1, FOXN3, PABPC3, SOX4, EIF3E, ZNF277, WEE1, TFPI2, SYF2, PIK3IP1, HNRNPA1, TNS3, DGLUCY, IRS2, MNT, HAUS4, GCC2, IRS1, KLHL24, ANXA1, PGLS, RGS10,
DEPP1, EMP1, FXR1, HDAC5, SORL1, GALC, SORBS3, PILRB, RBMX, PSMG2, EIF3L, PNRC1, CD55, RPL26, NAP1L1, SOS2, PRKCSH, PABPC4, CEP57, HMGA1, DAPK1, TOMM20, AKT3, TMCO6, GPR137B,
THBS3, MTMR11, RNMT, CCDC28A, F2R, RPL36, PPP2R5C, APEX1, PAN2, PTCH1, TM4SF1, MGLL, EIF3F, CTSA, AMOTL2, MET, NSA2, CRIP1, GRN, KLHDC2, SPRY1, LIMS1, TP53, TSPAN4, ZNF33B,
SERPINE1, CSNK1E, RPL10A, LRP10, TIMM9, SPOCK1, BRD8, EZH1, HSD17B11, ORAI3, POLR1D, MTA1, MACF1, UXT, PCMTD2, BTF3, AHNAK2, EFNA1, KLF7, ADGRG6, EIF2S3, CSGALNACT1, CCN1, EPS8, NT5E,
STX1A, MYOF, TSC2, DALRD3, EIF2D, ALDH1A3, IGF1R, SPRY2, KCNN4, PDGFD, APOD, ZNF83, ATG14, PLEKHA5, PHF3, TRIOBP, PNMA2, VWF, WDR45, EIF4A2, VAT1, NOP53, NBR1, EIF3G, CDIPT,
WDR13, RPS9, PCBP2, RSL1D1, SPSB3, UBXN1, GUSB, OXA1L, CCNB1IP1, CIRBP, CST1, EIF3D, EGR3, TPM1, SLC35E2B, KLF6, DUSP4, HBP1, ZNF217, FAXDC2, TNFSF10, TGIF1, ERBB3, IGBP1, QPCT,
MAFF, TFPI, F2RL1, COQ8A, LTA4H, RETREG2, CREBL2, MXI1, AHNAK, VPS41, SLC25A6, SPATA20, CALCOCO1, CCN2, CTDSP1, TRIB1, FOXO4, LXN, STX7, DKK1, MARCKS, NPM1, PLAT, HMGA2, NONO,
LETMD1, PLPP2, RAB40B, CDK7, ITGA3, AMDHD2, SMAD3, GOLGA8H, EIF4B, EGFR, VPS51, CCNG2, GPX4, MPST, CLEC2B, TPP1, CAMLG, PIGP, LAMC2, MARF1, ERBB2, PHB2, ING4, MT2A, CDK19,
JMJD1C, ANXA4, ABCC3, WDTC1, PLSCR4, MYC, MAP2K5, EIF3H, GADD45B, C2CD5, SYT17, AMIGO2, BGN, CTSF, NPIPA1, INHBA, ITGB5, GATAD1, CDK5RAP3

Down-regulated or lower (241):
LRRC59, HMOX1, SELENOT, CSRP2, UCHL1, PEA15, CCL20, CBR1, HMGCR, NME1, SNRNP25, PCDH9, TUBB2A, PMAIP1, CASP7, SAR1B, CFB, EPHX1, GAL, KRT10, STIP1, PNP, VLDLR, RIT1, CCDC86,
CYB5A, PIK3R3, C3, PIR, HGD, IFI30, SCARB1, SUB1, RCAN2, TSPAN13, COQ10B, CCND3, FABP1, KRT13, PDSS1, AKR1B10, PTP4A1, GCLM, FDPS, BNIP3, NKX3-1, SORD, NDUFS6, FOLR1, PITX1,
HSPA5, TMEM45A, AKR1C1, P4HA2, DNAJB1, SEC24D, CDC25A, XPOT, ROBO1, GOT1, SLC3A2, CXCL13, EBP, MFAP4, ZNF274, HYOU1, SKP2, PSPH, PGAM1, PGC, SESN1, TFRC, PHGDH, SELENBP1, GSTA1,
PARM1, BAG2, DHCR24, MANF, PSMD1, SCD, MCM10, CENPX, FADS2, RNF6, KRT5, CYCS, PAK1IP1, FDFT1, ACSL3, PLA2G2A, PDIA3, RAB5IF, AK4, DBI, KDELR2, CYP51A1, KPNA2, PCOLCE2, SNRPA1,
PSMD14, HSD17B7, MALT1, BCHE, CHAC1, AACS, GLRX2, GATAD2A, ABCG2, NSF, NEFH, CDC6, HSPA4L, HAT1, PRPF4, ADI1, CSTA, CTSZ, CLGN, GTF2A2, FAM162A, AKR1C2, PLOD2, ENAH, TUBG1,
EIF4EBP1, ODC1, ME1, SQLE, CHORDC1, MLLT11, SLC31A1, PNO1, ALDOC, DDIT4, TSLIG3A, FKBP14, SDF2L1, AKR1C3, AQP3, RDH11, UCHL3, PEX3, LSM1, SMCO4, PGD, LCP1, CACYBP, SERP1, ACACA,
SLC7A11, HSPE1, NQO1, SRPRB, FEN1, LTF, TIGAR, TXNDC9, TUBA4A, ASS1, HSPA1A, HSPB8, ABCD3, SC5D, HSPA14, CA2, CLU, LMO4, ARPC5L, AK1, IGFBP2, SDC2, PSMD12, SIAH2, MAP2K6,
MSMO1, NSDHL, RCAN1, PSAT1, HSPH1, LRIF1, SSX2IP, ACOT7, PRDX2, TDG, SLC2A6, ARF4, P4HA1, ITGAE, DHCR7, CEBPG, IDH1, IDI1, FASN, G6PD, PFN2, BTG3, AGT, PYCR1, TIMM17A,
JMJD6, RAD51C, MYCBP, SLC7A5, CDKN1A, SLPI, MMP12, DCXR, HIGD1A, ACAT2, MOCOS, DNAJA1, PELO, TAP2, ABCB6, MYBL2, PPP1R3C, ABAT, ATG4A, SSR1, ELOVL6, ARG2, CBS, QPRT, HMGCS1,
GPX2, GFPT1, IL1RN, EED, INSIG1, BLVRB, LSS, S100A8, NAT1, SPTSSA, IDH3A, FADS1, DEF8, ASNS, NHERF1, MRPL42
